Organism: Homo sapiens
Source: Harmonizome dataset CMAP Signatures of Differentially Expressed Genes for Small Molecules
Set type: small molecule perturbation
Association: gene-small molecule associations by differential expression of gene following small molecule perturbation
Measurement: gene expression by microarray

Increased expression (100):
AADAC ABAT ABCG1 ABTB2 ADRB2 ANGPTL4 AQP3 ARG2 ASMTL AVPI1 BAIAP2 BAMBI BMAL1 BMP4 CCN2 CDC42EP3 CDKN1A CFAP69 CLTCL1 COL9A3 CPM CRISPLD2 CTH CXCR4 DENND3
DIPK1A DNAJB1 DNAJC12 DNMT3B DUSP1 DUSP10 EFNA3 EGR2 ELF3 ELOVL4 ENOX1 EPHB3 FABP4 GGA2 GJA8 HIRA HOXA1 IL11 IRF6 KCNJ2 KIAA0513 KIF5C KITLG LMCD1 LPCAT3
LPIN1 LYPD3 LYST MAK MAP2K3 MAPRE2 MCTP2 NEAT1 NEDD9 NFIL3 NFKBIE NGF NPC1 NR4A2 PCDH9 PDGFRA PER1 PI4K2A PLPPR4 PLXNA3 PRKAR2B PRPH PSMB9 RAB11FIP1 RAI2
RGL1 RGS4 RHOB RIMS3 RMC1 RND1 RNF24 SERPINI1 ST3GAL5 STC1 STON1 STX7 SYNE3 SYT1 SYT11 TAOK3 THEMIS2 TNFAIP3 TNIK TRAFD1 TUBB2B TUFT1 USP2 VAMP1 VGLL3

Decreased expression (100):
ADNP AKAP8 AP5S1 ARSJ ASPSCR1 ATF1 BCAR3 BCL7A BNC2 CBR3 CCDC59 CDC7 CLCF1 COA7 COIL CTCF CTDSP1 CUL1 DDX60 DHX35 DNAJC17 ERMAP FAAP24 FADD FAM120C
FAM169A FJX1 FOSL1 FOXA1 FOXC1 GABPB1 GBX2 GMEB1 HAS2 HIRIP3 HMGA2 HMGXB4 IFIT2 IFIT5 INHBB IRS1 KAT6B KEAP1 KIF15 KMT5B LANCL2 LIF LMNB1 LPAR1 LRFN4
LRIF1 MCM9 MEPCE METTL4 MMACHC MON1B MTPAP NDP NFKBIL1 NHLRC2 NLRX1 NMI NRIP1 NUP62 PALMD PARP12 PEG3 PEX14 PLEKHM2 PPRC1 RIN2 SCAF8 SETD1B SFMBT1 SH2D4A
SINHCAF SLC29A3 SLF2 SMARCAL1 SMG9 SNRNP35 SPOP SREK1 SRSF4 SUV39H1 TFAP4 TGFB1I1 TGIF1 TUBGCP3 URGCP USP21 VEGFC YJU2 ZNF165 ZNF32 ZNF606 ZNF668 ZNF76 ZNF787 ZZZ3

Gene list: trichostatin A-4665
